corticosterone-4145
Homo sapiens, Harmonizome dataset CMAP Signatures of Differentially Expressed Genes for Small Molecules

Set type: small molecule perturbation
Association: gene-small molecule associations by differential expression of gene following small molecule perturbation
Measurement: gene expression by microarray

Increased expression (99):
- ADAM22 (ADAM metallopeptidase domain 22)
- AKR1C1 (aldo-keto reductase family 1 member C1)
- ALB (albumin)
- AMELY (amelogenin Y-linked)
- ANGPT4 (angiopoietin 4)
- APOL6 (apolipoprotein L6)
- AQP3 (aquaporin 3 (Gill blood group))
- ARHGEF10 (Rho guanine nucleotide exchange factor 10)
- ATP6AP2 (ATPase H+ transporting accessory protein 2)
- BCL11A (BCL11 transcription factor A)
- BCL2L10 (BCL2 like 10)
- CABP2 (calcium binding protein 2)
- CACNB1 (calcium voltage-gated channel auxiliary subunit beta 1)
- CAMK2B (calcium/calmodulin dependent protein kinase II beta)
- CARTPT (CART prepropeptide)
- CASP10 (caspase 10)
- CD1A (CD1a molecule)
- CD3E (CD3 epsilon subunit of T-cell receptor complex)
- CFDP1 (chromatin remodeling protein CFDP1)
- CLCN4 (Cl-/H+ antiporter 4)
- CLEC2B (C-type lectin domain family 2 member B)
- CNTNAP2 (contactin associated protein 2)
- CXCL9 (C-X-C motif chemokine ligand 9)
- CYSLTR2 (cysteinyl leukotriene receptor 2)
- DAPK1 (death associated protein kinase 1)
- DGAT1 (diacylglycerol O-acyltransferase 1)
- DOCK9 (dedicator of cytokinesis 9)
- DPF1 (double PHD fingers 1)
- DVL2 (dishevelled segment polarity protein 2)
- EFR3B (EFR3 homolog B)
- ELF5 (E74 like ETS transcription factor 5)
- ELOVL2 (ELOVL fatty acid elongase 2)
- EPS15L1 (epidermal growth factor receptor pathway substrate 15 like 1)
- FBN1 (fibrillin 1)
- FHIT (fragile histidine triad diadenosine triphosphatase)
- FLRT2 (fibronectin leucine rich transmembrane protein 2)
- GPR143 (G protein-coupled receptor 143)
- GRIK5 (glutamate ionotropic receptor kainate type subunit 5)
- GSK3A (glycogen synthase kinase 3 alpha)
- GUCY1A2 (guanylate cyclase 1 soluble subunit alpha 2)
- GYPB (glycophorin B (MNS blood group))
- HLA-DQB1 (major histocompatibility complex, class II, DQ beta 1)
- HOXA9 (homeobox A9)
- HOXB5 (homeobox B5)
- HS3ST2 (heparan sulfate-glucosamine 3-sulfotransferase 2)
- HSD17B14 (hydroxysteroid 17-beta dehydrogenase 14)
- HSPA6 (heat shock protein family A (Hsp70) member 6)
- HTR5A (5-hydroxytryptamine receptor 5A)
- ICOS (inducible T cell costimulator)
- IFI27 (interferon alpha inducible protein 27)
- IFI6 (interferon alpha inducible protein 6)
- INSL4 (insulin like 4)
- IQCK (IQ motif containing K)
- IRF4 (interferon regulatory factor 4)
- KCNH6 (potassium voltage-gated channel subfamily H member 6)
- KHK (ketohexokinase)
- KLK2 (kallikrein related peptidase 2)
- KRT17 (keratin 17)
- LAMB4 (laminin subunit beta 4)
- LBP (lipopolysaccharide binding protein)
- LEF1 (lymphoid enhancer binding factor 1)
- LRCH4 (leucine rich repeats and calponin homology domain containing 4)
- MAU2 (MAU2 sister chromatid cohesion factor)
- MTCL2 (microtubule crosslinking factor 2)
- MYOZ1 (myozenin 1)
- NMNAT2 (nicotinamide nucleotide adenylyltransferase 2)
- NR6A1 (nuclear receptor subfamily 6 group A member 1)
- NT5M (5',3'-nucleotidase, mitochondrial)
- NTM (neurotrimin)
- OGA (O-GlcNAcase)
- PARP8 (poly(ADP-ribose) polymerase family member 8)
- PCDHB1 (protocadherin beta 1)
- PHLDB1 (pleckstrin homology like domain family B member 1)
- PKNOX1 (PBX/knotted 1 homeobox 1)
- POU3F2 (POU class 3 homeobox 2)
- PRDM14 (PR/SET domain 14)
- PSCA (prostate stem cell antigen)
- PSG11 (pregnancy specific beta-1-glycoprotein 11)
- PURG (purine rich element binding protein G)
- RBM12B (RNA binding motif protein 12B)
- RPS28 (ribosomal protein S28)
- RYR1 (ryanodine receptor 1)
- SCUBE3 (signal peptide, CUB domain and EGF like domain containing 3)
- SIPA1 (signal-induced proliferation-associated 1)
- SLC16A5 (solute carrier family 16 member 5)
- SLC6A13 (solute carrier family 6 member 13)
- SLCO1C1 (solute carrier organic anion transporter family member 1C1)
- SPRR2B (small proline rich protein 2B)
- STAC (SH3 and cysteine rich domain)
- SYN2 (synapsin II)
- TBCD (tubulin folding cofactor D)
- TMEM47 (transmembrane protein 47)
- TMPRSS6 (transmembrane serine protease 6)
- TUBA4B (tubulin alpha 4b)
- UGT2B28 (UDP glucuronosyltransferase family 2 member B28)
- USP29 (ubiquitin specific peptidase 29)
- VNN2 (vanin 2)
- WNT3 (Wnt family member 3)
- ZNF407 (zinc finger protein 407)

Decreased expression (98):
TGFBR1, H1-4, SLC17A2, MEFV, PIGL, MACROH2A2, PDPR, GSTM5, CBL, LIG4, CTAGE1, ZNF551, AOX1, RNF208, CD3D, RHBG, SEMA7A, KREMEN2, KIT, UBXN6, CENPO, IFI35, PLEKHA6, CLEC4E, PTDSS2,
ZNF205, PTPRCAP, C3, DDX54, ITGA3, KMT5A, LSM14B, AP1S1, POLH, TSC22D4, ARHGDIB, HDAC11, MAST3, MADCAM1, MAP1S, PLEKHO2, CHRNA6, ERN2, CLBA1, HOXC8, NOS1AP, SCN10A, LOC729164, GFI1, LY6G6C,
ATG10, FBXL7, SLC52A1, SNTA1, ARHGDIG, CRY2, IRF2BP1, SMPD2, CALML5, AMPD1, CUL9, CYP26A1, CORT, C11orf21, GAMT, CCDC85C, TPCN1, VPS9D1, ADH7, MC1R, FOXI1, CAMK4, KCNIP1, RFPL1S, KCNK2,
MUC3A, SPINK4, KIF13A, IFT140, EVPL, ARHGEF17, ZMYM3, INPP5B, TMLHE, N4BP2L2-IT2, B9D2, INHA, IGSF1, CST6, LATS1, CORO7, KLK5, SNCAIP, MMP15, GRPR, HTR1E, TMCC2, HLCS
